# BRD-K89141455

Organism: Homo sapiens
Source: Harmonizome dataset LINCS L1000 CMAP Chemical Perturbation Consensus Signatures
Set type: small molecule perturbation
Association: gene-small molecule associations by differential expression of gene following small molecule perturbation
Measurement: gene expression by L1000 assay

Increased expression (175):
NOP14 TRIM32 MSRA MRPS30 STK32B ADGRA3 ANKRD40 ERGIC3 CYP24A1 LITAF IL5RA SMAD3 TPBG CTSK GCFC2 PHC2 RBFA NPHS2 KERA TAPBPL PKP4 DKK1 DGUOK CHAD NIT2
TSKU PIGG PTPRD PDE4C PDE3A NDE1 PDLIM1 PRKCQ TTC27 TMEM258 COX7C PDE6B HOXA2 FKBP11 UTP11 ASB9 MOG SETBP1 ZIC4 ARHGEF40 SFN LPAR1 STC2 H2AC8 NPY5R
GPR20 TRIM44 CHRDL1 CHMP3 TEX10 GUF1 NPTX1 IFNA6 GTF3C2 CISD1 RPL23AP32 CSTPP1 EMP3 FRAS1 PLA2G4A MECP2 ZIC1 RTL8C TRPM3 HOXA5 TMEM144 PDE1A PPM1H ANO2 IGF2BP3
EPCAM CHCHD3 FOSL1 IGF1R AIMP2 SEC14L5 KCNJ2 PLSCR3 SNAPC5 B9D1 GLB1L DENND2D PIGL SLC16A4 SOCS6 SLC35E3 SLC25A13 CYTL1 TWNK PSME3IP1 PLIN2 KCNJ9 SPIN2A SLC22A6 TGFB1I1
DNAJC10 SPATS2L TXNDC15 ALDH1A3 ISLR GSTO1 KRT38 ULK2 KCTD14 MSANTD2 PDLIM4 PTGDR2 GABRG2 ZNF154 SENP7 ISG20 TGFBRAP1 TP53TG1 URB1 TLE2 STRA6 PDK1 MOCOS LRRC17 SMYD2
DCHS2 ATXN2 STAMBP DIMT1 RIPK1 PTER TGFA MOBP SYTL2 DCP1A AGAP1 LOXL2 MYC TMEM268 COQ9 TCTN3 SLC25A37 TM4SF1 STX18 HOXA4 INTS14 FGF1 LDHB SLC13A1 TACSTD2
FAM193A SLCO2A1 PDE4A LRP2 RBM48 UTP25 ENTPD1 MCCC2 PSD3 ZNF711 TMEM185B ITGA4 RYR3 RAB36 DPH2 TPSAB1 NOC3L SALL1 PALB2 HOMER1 SNRPD1 ELOB DRC8 TMEM208 CUBN

Decreased expression (234):
CEBPA, TMED9, XPO1, GATA4, CTSD, STARD3, LIG1, SMARCD2, CELSR3, CCT3, MEG3, COLGALT1, GPC1, ARHGEF1, PSMD3, PLPPR2, PHF7, ANGPT2, PNPLA6, SLC1A1, LMBR1L, BBC3, ELK1, ALDH9A1, ATXN7L3B,
PRRC2A, PCYOX1L, HLX, TNNI3, ESM1, GBP2, ARMC7, SYPL1, ARL4D, GRB2, SYMPK, BAK1, BLCAP, HSP90AA1, CLIP2, RAD9A, ONECUT1, PRPH, TAF15, LMNB1, CMTR1, CYP4F12, POLG, DIRAS3, SSBP3,
ACAP2, TRAF4, CHGA, PPFIBP1, AHSA1, MICALL2, SNPH, IDH1, PIP5K1A, RUNDC3A, OAZ2, GH2, WDR62, CDK5R1, CD81, PDIA3, DLST, ASIC3, TFRC, MAN2B1, SUSD4, SYP, RAB3A, MYBL2, EPHB6,
ZDHHC3, PAPSS2, OLFM1, PBX3, GPRIN2, NAGK, PRKACA, GFRA2, MEF2D, LRCH4, ZNF146, PPP6R1, MLXIPL, ABCF3, PRMT2IP, ENTPD6, C1orf159, ULK1, RAB14, CRYBA2, HNF1A, L1CAM, CLPTM1, FUS, TGM5,
CALM3, NCKAP1L, SEC14L4, C2CD2L, TDO2, TOP2A, SNHG14, ALLC, ZBTB48, DAG1, SHCBP1, CCNA1, MLEC, MED1, STARD7, PNPLA2, GOLGA2, C1orf105, RANGAP1, NUPR1, CPNE3, TPP1, PPIP5K1, IRF3, WNT4,
RIMS3, ACAD10, CTR9, GFI1, CD82, PCYT2, ATP8B3, GSTA4, VAV1, MAP3K5, TRPM4, NRBP1, ASAP3, PNMA3, CCL27, B4GAT1, MGAT1, RHOT1, INTS8, NDRG1, PVR, SUPT6H, FDXR, LGALS4, NOTCH4,
MCCC1, ASIC4, ZFAND3, CACNA1B, MAVS, SLC25A28, RBM38, PAK4, KIFC1, LRFN3, TOMM40, IL10RB, LAT2, TCP11, DCAF15, NDRG4, ERP29, SLC23A2, CNTRL, SH2D2A, POLDIP3, RPS6KB2, TCEAL2, PIK3R2, WRAP73,
IRF8, PSAP, ABCD4, AAMP, TYK2, SCPEP1, FZR1, CC2D1A, USF2, SFRP5, LOXL1, BICDL1, CCT8, ARL8B, RRAS2, DCX, ZNF768, FOXO4, PLEKHO1, ZNF671, ETV2, NAPA, CENPE, SIX5, IGSF3,
UNC119B, NR4A2, ISOC2, HNRNPC, TOP6BL, SENP5, MAPK11, CR2, MGST2, PPP1CC, HNRNPUL2, SLC16A3, SYT5, EIF4G2, HSD17B3, ILK, RADX, TOLLIP, GSTM2, CCDC47, PRR14, EIF4A3, OSBP, DGKZ, TCAF1,
MYL10, PTCRA, IL23A, MAB21L2, SYNGR3, PLD2, ASTN2, KLHL25, GSTM1
